Organism: Homo sapiens
Source: Enrichr library LINCS L1000 Chem Pert
Set type: genes differentially expressed after treatment with a drug or compound
Resource: https://clue.io/

Up-regulated or higher (227):
CD93, CENPI, ARID1A, ATP1A1, MAP3K7, GABRB3, EDA, PPP1R9A, CEP68, JAK1, IGHM, AKAP8L, ISYNA1, AAK1, ITGB3BP, ILK, ARHGAP22, HTT, HNRNPAB, CDHR1, AP2S1, FGA, DICER1, AKAP9, PLS1,
MPC2, CDKN1C, GPR107, ADAMTS8, ARHGAP19, JPT2, PTK2B, AVEN, LOXL3, ABCA4, G3BP2, LAP3, ARL4C, ERG, NPAS1, ICOS, CCDC144A, ENSA, SLC25A13, AP1S1, HAUS5, MNAT1, FLJ42627, SIRT3, STIMATE,
PIP4K2C, FOXJ2, RAD51C, AASS, CAPN10, CLEC16A, CFH, MIA2, ERLIN1, CCND1, CCHCR1, REEP5, HSD17B11, PTMA, CIB2, IFI44L, ATP11A, TCL6, MPIG6B, HEMK1, ANXA4, HNF4G, CST8, KIF5C, DPM2,
WASHC3, BSPRY, CLU, NREP, PSMB8, BBX, ENTREP3, CNTN1, ATP13A1, AK2, TAF4, KNL1, ZNF586, APEH, ERGIC3, AMDHD2, ANGPT2, HOMER2, GABRA3, FOXC2, DYNC1LI2, BCR, REG1CP, CASKIN2, COX7C,
COL1A1, GHR, FSCN1, ABCA5, CD40, APPBP2, RETREG2, NKAPD1, DNAI2, TBXA2R, CLN3, CALM3, SUB1, ATP5F1D, IFT81, CASP1, DDX28, ARHGAP33, GOLGA2, CAPZA2, ACO2, ADCYAP1, ADRA2B, FAIM, LRPAP1,
IKBKB, NUP62, ADCY2, AZGP1P1, C11orf71, HIGD1B, TFPI, ARHGAP35, ENDOU, UBE2C, HEBP1, RRAGA, GALR1, ATP6V1E1, ATP5MJ, APOE, CDKN1B, ABCA6, PHGDH, EP300, MAP4K5, HSPH1, ZC3H7B, DOCK9, CYP2R1,
FLNA, BRCA2, TBC1D1, TAPBPL, ANKRD12, TPI1, RER1, GRM1, ULK2, CAPRIN1, NOTCH1, PTBP2, PLCE1, IL1RN, DHPS, PRCP, TRAPPC3, FOSL2, ESR1, NEUROG3, DYNLT1, CEP72, DDX31, CCDC59, TMEM97,
VWA7, APOO, HLTF, DCTN5, EDEM3, LAMB4, HLF, ABHD2, PNOC, ARHGAP28, CCDC25, HCG4B, HIGD2A, RITA1, GYG2, GRIK1, EN1, PMM2, PLPP1, NPAT, CTBP1, POLD4, ARHGEF3, INTS3, ADRA2A,
ATP6V0E1, DCLK1, GRN, CCR9, DYNC1LI1, IGKC, KRT12, CCND3, CD81, CCL25, ASIC2, EIF2B3, FN1, HSP90B1, TKFC, CRIM1, HTR5A, EZH2, AKR1B1, CASP6, ADH5, DERA, RENBP, DCAF11, CCT8,
MELK, NOX4

Down-regulated or lower (116):
HROB APAF1 C2CD2 HNRNPH3 CACNA1I PPP2R3C COX7A2 HNRNPH2 GABRQ NENF GTF2A1 EGFR HNRNPC PPFIBP2 FGF18 CAPRIN1 CD47 OXCT1 EIF4G1 NRAS LPCAT4 ELMO1 CCN2 FOXK2 RLBP1
CNIH1 CASP3 B4GALT1 RPN1 BAHCC1 ZYX ARHGDIB LINC01565 EID1 AASDHPPT ARHGEF40 JMJD6 CIC BCAR3 ABHD17A ZSCAN16 ADO RXYLT1 DCAF16 CD33 ATRN PSMG1 LSR STAT5B ADAM22
ATP5MJ ARHGEF10 ASMT CYP2C9 MAMLD1 GUF1 ESRRG ELAVL1 COPB2 DDX3X CD164 FERMT2 DAXX PCM1 ERG28 EHBP1 LPGAT1 MAPKAPK2 GOLGA7 ASB1 ANK2 BNIP3L CAPNS1 CCL22 FHL1
CCDC33 DBN1 CHKA ZSCAN12 RECK GUCA2B HUS1 HAND2 PSME2 ATP6V0A2 BACE2 ACOT7 GPATCH3 CCDC40 DCP1A CTNNA1 GNA12 CCNA1 FBXO38 EIF2B1 DEGS1 CHIC2 BHLHE40 CNTNAP1 BEND5
STAP2 MRPL19 CHRNG CPNE3 COPS8 SQSTM1 LYRM1 ARMH3 COPS7B CDKL5 H2AC8 NUS1P3 IL1R1 CLDN9 CISD1 HAMP

Gene set: CPC006 PC3 6H-BRD-K92317137-10.0
